Gene list: Levosulpiride-1200 mg/kg in CMC-Rat-Heart-5d
Species: Rattus norvegicus
Database: Enrichr library DrugMatrix
Set type: genes differentially expressed in rat or human cells and tissues after a compound
Resource: https://ntp.niehs.nih.gov/drugmatrix/

Up-regulated or higher (296):
Gypc, Cox6a2, Vdac2, Rb1, Akr1c14, Psme1, Selenop, Slc16a1, Rere, Stau1, Ppm1b, Gspt1, Abcc1, Psmd12, Mrfap1, Mif, Atp5pb, Cd63, Sod1, Ccl6, Ppfibp1, Adprhl1, Cfl1, Pts, Pdk1,
Nudt3, Psmd2, Tmem65, Timm13, Clk4, Slc25a4, Cyb5b, Csnk1d, Nudt4, Gripap1, Zfp36l2, Rps3a, Hikeshi, Dync1li2, Mfn1, Sgcb, Crat, Fmc1, Efnb3, Fh, Ndrg4, Akt1, Atp5f1a, Col6a3, Hfe,
Pdp1, Jade1, Atp5mf, Gpc1, Med20, Rpl32, Cd36, C1qbp, Chchd3, Son, Rpl10, Mtus1, Fabp4, Pde4dip, Cryab, Gipc2, Penk, Lamb2, Chmp5, Eif5b-ps1, Sypl1, Slc25a20, Jam2, Sesn1, C20h6orf136,
Msl2, Cpt1b, Slco2b1, Fam111a, Psma5, Hadhb, Psma2, Sec31a, Ccl5, Hspa4, Zfand6, Alas1, Gstp1, Srsf5, Slc12a7, Acadm, Nek7, Npm1, Pola2, Mdh1, Copa, Trappc2, Akap17a, Ywhah, Plpp3,
Smpd1, Coa5, Ap2m1, Pitpnb, Etfb, Tcp1, LOC100910973, Acot13, Hhatl, Coq7, Psme4, Ephx2, Ip6k1, Serping1, Tmem126a, Psmc5, Vps25, Sorbs1, C1h11orf58, Myh11, Trim63, Obscn, Psmd11, Uqcrh, Pln,
Dusp11, Rsl1d1, Timm23, Tns1, Plcg1, Mrpl18, Dock9, Tmem184b, Acox1, Lamp1, Ldb3, Cox7b, Dlat, Rbis, Ldhb, Ndufs6, Mybpc3, Mdh2, Mmp2, Acaa2, Bag3, Nedd8, Herpud1, Pnpla2, Ddit4l,
Sdhd, Luc7l2, Hnrnpa1, Ctsc, Vim, Ccng1, Dhrs7c, Jtb, Mylk3, Eif2s2, Hadh, Cpd, Fyco1, Cltc, Rpl6, Ap3m1, Dek, Nedd4, Ldhal1, Slc38a2, Ppp1cb, Gja1, Sdcbp, Itga7, Acat1,
Snx33, Cox5a, Samm50, Mmp14, Bzw2, Cep19, Gpihbp1, Rack1, Trim35, Kars1, Suclg1, Ndufs2, Chpt1, Rcan2, Trak1, Mpc1, Pmpca, Cdc42, Rps10, Mfn2, Glul, Auh, Pcca, Tarbp2, Tfam,
Mrps23, Eif5, Cmbl, Rps17, Apoo, Decr1, Nr1d2, Cav1, Ogt, Mlip, Prdx1, Col6a1, Nfe2l2, Cnppd1, Slc35f5, Bckdhb, Clic5, Tmem14c, Ets1, Pgk1, Chkb, Acp2, Inha, Fth1, Rbbp7,
Gclm, Idh3g, Rps15, Nexn, Nme2, Hbs1l, Rangrf, Ipo13, Nfe2l1, H1f0, Rbm39, Tmed4, Bag1, Eci3, Myh9, Dcn, Tpt1, Cyp2e1, Ppp3ca, Mtmr2, Cisd3, Slain2, Dsp, Timm10, Fgf9,
Retreg1, Lgalsl, Mlycd, Babam2, Qki, Ybx1, Ola1, Me3, Vdac3, Tmem82, Klf9, Tpm1, Tnni3k, Tgoln2, Pccb, Slc4a1ap, Pole4, Acacb, C17h6orf62-ps1, Trak2, Gpcpd1, Cxcl11, Ptpn11, Bfar, Slc29a1,
Akap8, Tmed2, Fam162a, Nnt, Lrpprc, Bhlhe41, Slc6a8, Nisch, Npy, Furin, Kdelr1, Mrps16, Ugp2, Tmod1, RGD1561181, Smyd2, Slc37a4, Cpt2, Aldh6a1, Phldb1, Rps8

Down-regulated or lower (303):
Macrod1, Tmem50b, Slk, Pnp, Adam15, Anp32a, Gfm1, Id3, Nptn, Kcna2, Abtb2, Scn7a, Rpl39, Capn15, Mrps12, Serbp1, Hspb6, Psma4, Trim72, Amhr2, Pcna, Psmd4, Adamts1, Col5a3, Aoc3,
Ehd2, Cycs, Ddi2, Slc2a4, Hand1, Anxa1, Rai14, Rpl10a, Col4a1, Bgn, Ldha, S100a16, Smim7, Med25, Dynll1, Park7, Txnip, Acta2, Rhoa, Tmem134, Pdlim3, Cstb, Cops9, Mrpl15, Rps11,
Anapc11, Cdkn1a, Sln, Laptm4b, Dapk1, Pgm2, Pofut2, Calm2, Mfap5, Myadm, Cox8b, Cisd1, Abi3bp, Nptxr, Churc1, Tsc22d4, Lman1, Guk1, Lrrc4b, Tubb4b, Psmb2, Pklr, Tspan3, Ppp1r3c, LOC690109,
Pdk4, Ca14, Xirp1, Fhl2, Zfp330, Prph, Mfge8, Pmvk, Timm17a, Prc1, Cr1l, Cavin3, Dst, Spink8, Igfbp6, Dab2ip, Mrps33, Sox18, Cox10, Cd74, Timm22, Ube2f, Perp, Ppp4r3a, Abhd18,
Tagln, Ghdc, Dnttip2, Cox14, Bri3, Maged2, Ap1s2, Grpel1, Mrpl21, Abra, Stx17, Pcsk6, Creg1, Rhot1, Hnrnpm, Casq1, Vps9d1, Retsat, Btg2, Lage3, Atp5mc1, Stip1, Popdc2, Clu, Eef1b2,
Arf4, Nap1l4, Papss1, Mrps31, Tnfrsf12a, Cmc1, Pfdn1, Atp5mc3, Atp1b1, Pfdn5, Ibsp, Slpi, Rps19, Pacsin2, Atp5f1d, Tmem38a, Hspe1, Inhbe, Arl2bp, Acads, Tsc22d1, Dnpep, Nrep, Pla2g5, Pcolce,
Scn4a, Sert1, Gadd45a, Btf3, Igfbp5, Sec11a, Ehd1, Rps6, Ppargc1a, Rhoc, Gsta2, Hopx, Cox7a2l, Cyb5a, Tmem147, Ndufb11, Ssr2, Sh3bgr, Vps51, Lmod2, Cited4, Ttc19, Csrp3, Pecr, Baiap2,
Hmga2, Hspa8, Khk, Bsg, Palm2akap2, Mcrip2, Sparc, Cavin2, G0s2, Zfp36l1, Hrc, Acvrl1, Ntmt1, Uqcc2, Mrpl16, Chst10, Selenof, Ckm, Nob1, Ptgis, Rpsa, Napa, Wbp1l, Col5a1, Zbtb7a,
Ing4, Tmem204, Pabir1, Rpl23, Smad5, Gda, Atf3, Anxa2, Depp1, Eef2, Anp32e, Psmb3, Ppp2ca, Mrps7, Kmt2b, Actn2, Sorbs2, Nlgn2, Col2a1, Faap24, Mgat3, Tnni3, Esam, Tnfsf12, St3gal6,
Ttc1, Pgam1, Mrps24, Tgm2, Ivd, Itgb1bp2, Mbd3, Mtch2, Dhrs11, Nipsnap1, Stmn1, Dennd5a, Bmal1, Pkdcc, Hspa5, Sub1, Mpnd, Txn1, Col4a5, Snrnp27, Akr1b1, Kptn, Cavin1, Ndufb10, Akr1a1,
Tppp3, Pyroxd2, Zeb1, Eln, Pkp2, Acadvl, Paqr6, Ccn2, Dusp8, Htra3, Arf5, Phb2, Ndufa10l1, Rock2, Glod5, Sdhb, Dnajc15, Prkar1a, Gpsm1, Hspb7, Ndufa5, Hrg, Snx3, Pgap6, Fbxo9,
Micos10, Gnb1, Baat, Serf2, Septin4, Mrpl28, Alpk3, Tacr1, Tyrobp, Ahdc1, Banf1, Acta1, Alas2, Ccnd2, Atp5po, Myl3, Kank1, Tagln2, Unc50, LOC685548, Echs1, Fos, Tpm2, Mgp, Ppp1ca,
Isg20l1, Cebpd, Mrps5
